Organism: Homo sapiens
Source: Enrichr library LINCS L1000 Chem Pert
Set type: genes differentially expressed after treatment with a drug or compound
Resource: https://clue.io/

Up-regulated or higher (103):
NR3C1, LRRC75B, GCLC, ZBTB24, CALHM2, P2RY2, C2CD2L, MFNG, ALDH6A1, BNIP3, IL16, NR4A3, TMEM156, PSMB4, AGER, ASS1, CHMP7, ACSF2, FEN1, DOCK9, RIPOR1, IGFALS, KLK13, ASCC1, HSPG2,
PUM3, PPID, ATP6V0A1, HUNK, AGRN, TCTA, RETSAT, SYNRG, NRXN2, NPHS1, PRPF18, KRT18, FKBP1A, DRICH1, FBXL8, HUS1, ZFAND5, GDF3, PRKCI, KIR3DL1, IDH3A, IFT81, CDH6, ALG12, NPHS2,
GPR85, NR3C2, ADCY9, ALDH1A3, RREB1, APOA1, KCNJ5, PTPN13, OCEL1, COLGALT2, PHC1, LAMB4, AK2, AHCYL2, FGFR3, PIP4K2A, INO80B, WASHC3, PPFIBP2, ETAA1, WSB1, ITCH, KAZN, MRM2, TCF12,
ITGA8, BCKDHB, ZNF132, HSPB6, IFRD1, IL12A, ETF1, CDH8, CPSF7, TBC1D1, RRN3, EID1, ZKSCAN4, TGM3, ATP8B2, CBLL1, CD55, IL6ST, ADAM17, ULK2, IDH3G, GYG2, ANKRD34C, CLOCK, KCNA2,
PROM1, IER3IP1, TANK

Down-regulated or lower (180):
A1CF, AASS, ACADL, ACO1, ADAM22, ADH5, AKT3, AMDHD2, ANGPTL2, ANKRD10, ANKRD36BP2, AOC4P, AP3S2, APAF1, APOE, APP, ARHGAP25, ARHGAP44, ARID5B, ARL4D, ARSL, ASB1, ATP8B4, B4GALT1, BABAM2,
BAIAP3, BCAN, BCR, BLZF1, BRD4, C11orf71, C5, CACNG4, CACNG5, CADM4, CALU, CAMK1G, CAMSAP1, CARMIL1, CASP3, CCDC93, CCKAR, CCN2, CCNT2, CCR9, CD28, CD3G, CDK11A, CELSR1, CENPC,
CENPF, CHD7, CHI3L1, CHIC2, CHRNA5, CHRNG, CNIH1, COL4A3, COL4A6, COL5A1, COL9A1, COL9A2, COPZ2, CREB3L2, CRLF2, CROCC, CSN3, CSNK2A1, CTF1, CYLD, CYP20A1, CYP2A7, CYRIA, DAXX, DDIT4,
DDX4, DGCR11, DHRS2, DHX34, DLG3, DMAC2L, DNAAF2, DNAI2, DNAJC1, DOK4, DPYSL3, DR1, DYNC2LI1, DYNLL1, EDNRB, EED, EGFL6, EGFR, EIF2B1, EIF4E2, ELAC1, ELMO1, EML3, ESR1, EVL,
EXOC3, FAIM, FBXL12, FFAR2, FGFR1, FKBP4, FMO2, FOXC2, FOXH1, FOXP3, FUBP1, GAL, GALNS, GET1, GJB1, GNG11, GOLGA2, GTF3C5, GUCA1A, GUCA2B, GULP1, HBS1L, HDC, HEG1, HFE,
HKDC1, HLA-B, HLA-C, HOMER2, HROB, HSD17B11, HTATSF1, JADE2, JMJD6, KHDC4, KLF9, KLHL21, LDLRAD4, LIPA, LPGAT1, LRPAP1, MAPKAPK2, METRN, MNAT1, MOK, MUC1, MYL9, NENF, NNT, NOSIP,
NUP93, NUS1P3, NUSAP1, OPLAH, PLSCR3, PRUNE1, PSIP1, PSMD2, PTK2B, PTPRK, RAB3GAP1, RECK, RPN1, SH3BP5, SLC22A1, SLC25A14, SLC35A1, SLC38A6, SMNDC1, SPAG7, SQOR, STAT3, STAT5B, TCERG1, TMCO1,
TP53BP1, TSR3, USP14, USP6NL, ZNF586

Gene set: CPC006 HA1E 6H-16-hydroxytriptolide-0.08
